# CPC006 PC3 6H-emetine dihydrochloride hydrate (74)-0.63

Organism: Homo sapiens
Source: Enrichr library LINCS L1000 Chem Pert
Set type: genes differentially expressed after treatment with a drug or compound
Resource: https://clue.io/

Up-regulated or higher (98):
- PHKB (phosphorylase kinase regulatory subunit beta)
- TMCO1 (transmembrane and coiled-coil domains 1)
- SPAG7 (sperm associated antigen 7)
- CAV2 (caveolin 2)
- SPEN (spen family transcriptional repressor)
- NALF1 (NALCN channel auxiliary factor 1)
- BCL7A (BAF chromatin remodeling complex subunit BCL7A)
- FAM149B1 (family with sequence similarity 149 member B1)
- HNF4G (hepatocyte nuclear factor 4 gamma)
- DBP (D-box binding PAR bZIP transcription factor)
- EZH2 (enhancer of zeste 2 polycomb repressive complex 2 subunit)
- CDKN1B (cyclin dependent kinase inhibitor 1B)
- ARID5B (AT-rich interaction domain 5B)
- CHI3L1 (chitinase 3 like 1)
- HNRNPUL2 (heterogeneous nuclear ribonucleoprotein U like 2)
- SYK (spleen associated tyrosine kinase)
- AGO2 (argonaute RISC catalytic component 2)
- CEP85 (centrosomal protein 85)
- DPM2 (dolichyl-phosphate mannosyltransferase subunit 2, regulatory)
- LRPAP1 (LDL receptor related protein associated protein 1)
- GPR107 (G protein-coupled receptor 107)
- CAV1 (caveolin 1)
- CCT6A (chaperonin containing TCP1 subunit 6A)
- ACTL8 (actin like 8)
- MAGEB2 (MAGE family member B2)
- HOMER2 (homer scaffold protein 2)
- DIPK2B (divergent protein kinase domain 2B)
- ATP1A1 (ATPase Na+/K+ transporting subunit alpha 1)
- ABCA5 (ATP binding cassette subfamily A member 5)
- ARHGEF3 (Rho guanine nucleotide exchange factor 3)
- ATF1 (activating transcription factor 1)
- CERS4 (ceramide synthase 4)
- B4GALT4 (beta-1,4-galactosyltransferase 4)
- PSIP1 (PC4 and SRSF1 interacting protein 1)
- APOE (apolipoprotein E)
- HLF (HLF transcription factor, PAR bZIP family member)
- LEPR (leptin receptor)
- IGKC (immunoglobulin kappa constant)
- ANXA11 (annexin A11)
- UBQLN2 (ubiquilin 2)
- FCHSD2 (FCH and double SH3 domains 2)
- RAD50 (RAD50 double strand break repair protein)
- DKK3 (dickkopf Wnt signaling pathway inhibitor 3)
- NRTN (neurturin)
- ADCYAP1 (adenylate cyclase activating polypeptide 1)
- XPO7 (exportin 7)
- MLX (MAX dimerization protein MLX)
- PAX8 (paired box 8)
- IFNA2 (interferon alpha 2)
- AQP1 (aquaporin 1 (Colton blood group))
- P4HTM (prolyl 4-hydroxylase, transmembrane)
- SMNDC1 (survival motor neuron domain containing 1)
- ASAP2 (ArfGAP with SH3 domain, ankyrin repeat and PH domain 2)
- NOX4 (NADPH oxidase 4)
- AKR1A1 (aldo-keto reductase family 1 member A1)
- CACNG5 (calcium voltage-gated channel auxiliary subunit gamma 5)
- CCHCR1 (coiled-coil alpha-helical rod protein 1)
- ABCA6 (ATP binding cassette subfamily A member 6)
- CACNG4 (calcium voltage-gated channel auxiliary subunit gamma 4)
- NPC1 (NPC intracellular cholesterol transporter 1)
- AIRIM (AFG2 interacting ribosome maturation factor)
- FAM13A (family with sequence similarity 13 member A)
- EMC7 (ER membrane protein complex subunit 7)
- NOX1 (NADPH oxidase 1)
- KIF5C (kinesin family member 5C)
- IGHA1 (immunoglobulin heavy constant alpha 1)
- ARHGAP28 (Rho GTPase activating protein 28)
- LMCD1 (LIM and cysteine rich domains 1)
- CLDN7 (claudin 7)
- IPO9 (importin 9)
- AKIRIN2-AS1
- RAD51C (RAD51 paralog C)
- AMDHD2 (amidohydrolase domain containing 2)
- AURKA (aurora kinase A)
- BTN2A1 (butyrophilin subfamily 2 member A1)
- ESR1 (estrogen receptor 1)
- KBTBD2 (kelch repeat and BTB domain containing 2)
- CCR9 (C-C motif chemokine receptor 9)
- IVNS1ABP (influenza virus NS1A binding protein)
- GZMA (granzyme A)
- NOS3 (nitric oxide synthase 3)
- GYPA (glycophorin A (MNS blood group))
- AP2S1 (adaptor related protein complex 2 subunit sigma 1)
- HNRNPH3 (heterogeneous nuclear ribonucleoprotein H3)
- CBX3 (chromobox 3)
- CD244 (CD244 molecule)
- DHRS7 (dehydrogenase/reductase 7)
- BMP3 (bone morphogenetic protein 3)
- GOLGA1 (golgin A1)
- OR2B2 (olfactory receptor family 2 subfamily B member 2)
- ERAP1 (endoplasmic reticulum aminopeptidase 1)
- UBE2C (ubiquitin conjugating enzyme E2 C)
- ADAM11 (ADAM metallopeptidase domain 11)
- CASP6 (caspase 6)
- KLC2 (kinesin light chain 2)
- PIGH (phosphatidylinositol glycan anchor biosynthesis class H)
- JPT2 (Jupiter microtubule associated homolog 2)
- ATXN10 (ataxin 10)

Down-regulated or lower (70):
- ADCY9 (adenylate cyclase 9)
- ALDH6A1 (aldehyde dehydrogenase 6 family member A1)
- AMZ2 (archaelysin family metallopeptidase 2)
- ANK1 (ankyrin 1)
- ANK2 (ankyrin 2)
- APEX1 (apurinic/apyrimidinic endodeoxyribonuclease 1)
- BCKDHB (branched chain keto acid dehydrogenase E1 subunit beta)
- BRD3OS (BRD3 opposite strand)
- C19orf53 (chromosome 19 open reading frame 53)
- CCL22 (C-C motif chemokine ligand 22)
- CD300A (CD300a molecule)
- CD3E (CD3 epsilon subunit of T-cell receptor complex)
- CENPC (centromere protein C)
- CEP135 (centrosomal protein 135)
- CHD5 (chromodomain helicase DNA binding protein 5)
- CLOCK (clock circadian regulator)
- COPB2 (coat protein complex I subunit beta 2)
- COX7C (cytochrome c oxidase subunit 7C)
- CPA2 (carboxypeptidase A2)
- CRY2 (cryptochrome circadian regulator 2)
- CSPG4 (chondroitin sulfate proteoglycan 4)
- CTRB2 (chymotrypsinogen B2)
- CYP2W1 (cytochrome P450 family 2 subfamily W member 1)
- DCAF7 (DDB1 and CUL4 associated factor 7)
- DDX3X (DEAD-box helicase 3 X-linked)
- DICER1 (dicer 1, ribonuclease III)
- DNPH1 (2'-deoxynucleoside 5'-phosphate N-hydrolase 1)
- DPY19L2P2 (DPY19L2 pseudogene 2)
- DUT (deoxyuridine triphosphatase)
- DYNC1LI2 (dynein cytoplasmic 1 light intermediate chain 2)
- EID1 (EP300 interacting inhibitor of differentiation 1)
- EIF3M (eukaryotic translation initiation factor 3 subunit M)
- EML3 (EMAP like 3)
- ERBB2 (erb-b2 receptor tyrosine kinase 2)
- FAM222B (family with sequence similarity 222 member B)
- FHL1 (four and a half LIM domains 1)
- FKBP1A (FKBP prolyl isomerase 1A)
- FLAD1 (flavin adenine dinucleotide synthetase 1)
- GAL (galanin and GMAP prepropeptide)
- GDF3 (growth differentiation factor 3)
- GFPT1 (glutamine--fructose-6-phosphate transaminase 1)
- GJB5 (gap junction protein beta 5)
- GZMK (granzyme K)
- H2BC8 (H2B clustered histone 8)
- HBS1L (HBS1 like translational GTPase)
- HFE (homeostatic iron regulator)
- HOXD11 (homeobox D11)
- HSPH1 (heat shock protein family H (Hsp110) member 1)
- IGHM (immunoglobulin heavy constant mu)
- JMJD7 (jumonji domain containing 7)
- KAZALD1 (Kazal type serine peptidase inhibitor domain 1)
- KCND2 (potassium voltage-gated channel subfamily D member 2)
- KDELR2 (KDEL endoplasmic reticulum protein retention receptor 2)
- KNOP1 (lysine rich nucleolar protein 1)
- LINC01565 (long independently transcribed non-coding RNA 1565)
- MAPKAPK2 (MAPK activated protein kinase 2)
- MELK (maternal embryonic leucine zipper kinase)
- MYO10 (myosin X)
- NR0B1 (nuclear receptor subfamily 0 group B member 1)
- NUS1P3 (NUS1 pseudogene 3)
- PDE4DIP (phosphodiesterase 4D interacting protein)
- PHC1 (polyhomeotic homolog 1)
- PTPN21 (protein tyrosine phosphatase non-receptor type 21)
- RECK (reversion inducing cysteine rich protein with kazal motifs)
- RPL39L (ribosomal protein L39 like)
- RRN3 (RNA polymerase I transcription factor RRN3)
- STAMBP (STAM binding protein)
- TEAD3 (TEA domain transcription factor 3)
- ZNF440 (zinc finger protein 440)
- ZNF586 (zinc finger protein 586)
